Organism: Homo sapiens
Source: Harmonizome dataset Tahoe Therapeutics Tahoe 100M Perturbation Atlas
Set type: drug perturbation
Association: gene-drug perturbation associations by differential expression of gene following drug perturbation
Measurement: gene expression by RNA-seq

Increased expression (100):
MT2A, PABPC1, GOLGA4, PTK2, SRPK2, PTMA, MAN2A1, ITGB1, THOC2, NAP1L1, MARCHF6, NAV2, GLS2, APP, RPL19, CCNL1, XPO1, MBNL1, NOP58, GARS1, ESYT2, KMT2C, FNDC3B, RPL37A, HNRNPA2B1,
NUP58, MKLN1, TOP1, LUC7L3, ARHGAP12, EIF3E, MED13, IMMP2L, RBPJ, NDRG1, RNF149, KTN1, RPL11, MGAT5, LGR4, PPP1R15A, ADGRG6, CALU, RPS3, ANXA2, MAP4K4, BNIP3, RPS16, DNAJC3, HNRNPU,
U2SURP, S100A6, STAU1, KCTD9, MMAB, IARS1, IFIT2, B2M, DBF4, TRA2A, GLCCI1, ACTN4, TMEM165, ZC3HAV1, BHLHE40, AK1, HSPA5, SMYD3, OGA, USP9X, CALM1, FTL, PDE8A, OSBPL3, RPS6,
PUM1, AHNAK, KRT8, ALCAM, PTPN14, RPS21, SPTBN1, PRKCA, SMC3, ECT2, YWHAZ, NPTN, ACVR1, PTEN, IER3, HLA-B, DICER1, P4HB, ISG20, RPS29, MBNL2, RORA, SLC38A1, PIK3C2A, TBC1D22A

Decreased expression (100):
PDE4D, EXT1, S100A9, CD55, AKAP12, ROBO2, KRT17, RABGEF1, ZBTB20, ABHD17C, NKD1, PSD3, ATP2C2, MYO1E, VCL, KYNU, THBS1, NALF1, PITPNC1, SEMA3C, MCL1, LPP, EGR1, ASH1L, XPR1,
LMO7, FNDC3A, HERC4, ANKHD1, SIPA1L1, UGCG, SH3KBP1, CREBBP, PPP3CA, SIK3, DDX5, MAML3, NT5C2, SLC38A2, CEMIP, GOLGB1, GNAS, PICALM, OASL, MDM2, DCBLD2, GNPDA1, RPL37, ROCK2, TJP1,
ATXN1, FRMD5, PAPOLA, FN1, FLNB, GPC6, STK17A, BTG1, DSCAM, NRG1, BIRC6, AFF4, MAML2, EFNA5, LIMCH1, PGK1, RAI14, SERPINE1, FAT1, SLC2A13, ADAM9, RAB11FIP1, MYCBP2, PRRC2C, PDE10A,
SAMD4A, WSB1, RNF145, IQGAP1, MED13L, SMCHD1, NIPBL, PTPN12, KANSL1, TANC2, ZNF292, ANKRD12, RAB10, CDCP1, NR3C1, RSAD2, TBL1XR1, DST, ELL2, EGFR, ACSL3, SEC31A, AVL9, ADNP, LRRFIP1

Gene set: Canagliflozin_NCI-H2122
Canagliflozin perturbation in NCI-H2122 cell line (Tahoe Therapeutics)
